Organism: Homo sapiens
Source: Harmonizome dataset LINCS L1000 CMAP Signatures of Differentially Expressed Genes for Small Molecules
Set type: small molecule perturbation
Association: gene-small molecule associations by differential expression of gene following small molecule perturbation
Measurement: gene expression by L1000 assay

Increased expression (43):
- 1060P11.3
- AQP1 (aquaporin 1 (Colton blood group))
- AQP3 (aquaporin 3 (Gill blood group))
- ATP1B1 (ATPase Na+/K+ transporting subunit beta 1)
- BCHE (butyrylcholinesterase)
- CA1 (carbonic anhydrase 1)
- CDH2 (cadherin 2)
- CKB (creatine kinase B)
- CLU (clusterin)
- CRIP2 (cysteine rich protein 2)
- CRNN (cornulin)
- DEFB1 (defensin beta 1)
- DPM3 (dolichyl-phosphate mannosyltransferase subunit 3, regulatory)
- EGFR (epidermal growth factor receptor)
- EPB41L3 (erythrocyte membrane protein band 4.1 like 3)
- ESR1 (estrogen receptor 1)
- GBP1 (guanylate binding protein 1)
- HOOK2 (hook microtubule tethering protein 2)
- KHDRBS3 (KH RNA binding domain containing, signal transduction associated 3)
- KRT5 (keratin 5)
- LOC100505650
- LRRC17 (leucine rich repeat containing 17)
- MAMLD1 (mastermind like domain containing 1)
- MTA1 (metastasis associated 1)
- PHLDA1 (pleckstrin homology like domain family A member 1)
- PLAGL1 (PLAG1 like zinc finger 1)
- PTGS1 (prostaglandin-endoperoxide synthase 1)
- RNF167 (ring finger protein 167)
- S100A7 (S100 calcium binding protein A7)
- SATB2 (SATB homeobox 2)
- SCNN1A (sodium channel epithelial 1 subunit alpha)
- SELENBP1 (selenium binding protein 1)
- SLC26A2 (solute carrier family 26 member 2)
- SLC7A1 (solute carrier family 7 member 1)
- TCFL5 (transcription factor like 5)
- TCTA (T cell leukemia translocation altered)
- TENM4 (teneurin transmembrane protein 4)
- TKTL1 (transketolase like 1)
- TMEM158 (transmembrane protein 158)
- TPR (translocated promoter region, nuclear basket protein)
- TSEN34 (tRNA splicing endonuclease subunit 34)
- TSPAN13 (tetraspanin 13)
- VEGFA (vascular endothelial growth factor A)

Decreased expression (30):
ACAT2 ACTA2 ALCAM APOD BIRC3 CHN2 COL2A1 CTSK DLK1 DPYSL2 FOLR1 GPC3 HSPA8 IL1R2 ITM2A LAMC2 MDK MME MUC4 NRN1 RAB31 RAC2 RELN S100P SLC2A3
SPP1 SRGN STS THBS2 TSPAN8

Gene set: BRD-K73315009_-666_MCF7_6.0_h_10.0_um
